# BRD-K78062244_-666_A375_6.0_h_10.0_um

Organism: Homo sapiens
Source: Harmonizome dataset LINCS L1000 CMAP Signatures of Differentially Expressed Genes for Small Molecules
Set type: small molecule perturbation
Association: gene-small molecule associations by differential expression of gene following small molecule perturbation
Measurement: gene expression by L1000 assay

Increased expression (114):
- 1060P11.3
- ABCC1 (ATP binding cassette subfamily C member 1 (ABCC1 blood group))
- ACAN (aggrecan)
- ACKR3 (atypical chemokine receptor 3)
- ADIRF (adipogenesis regulatory factor)
- ARHGEF2 (Rho/Rac guanine nucleotide exchange factor 2)
- ASS1 (argininosuccinate synthase 1)
- ATF3 (activating transcription factor 3)
- BAG3 (BAG cochaperone 3)
- BCL3 (BCL3 transcription coactivator)
- BGN (biglycan)
- BHLHE40 (basic helix-loop-helix family member e40)
- BNIP3 (BCL2 interacting protein 3)
- BNIP3L (BCL2 interacting protein 3 like)
- BTG1 (BTG anti-proliferation factor 1)
- BTG2 (BTG anti-proliferation factor 2)
- BTG3 (BTG anti-proliferation factor 3)
- CCL20 (C-C motif chemokine ligand 20)
- CCN1 (cellular communication network factor 1)
- CDC42BPA (CDC42 binding protein kinase alpha)
- CDKN1A (cyclin dependent kinase inhibitor 1A)
- CHAC1 (ChaC glutathione specific gamma-glutamylcyclotransferase 1)
- CHI3L1 (chitinase 3 like 1)
- CHI3L2 (chitinase 3 like 2)
- CLU (clusterin)
- COL2A1 (collagen type II alpha 1 chain)
- COL6A2 (collagen type VI alpha 2 chain)
- COMP (cartilage oligomeric matrix protein)
- COXFA4L2 (cytochrome c oxidase hypoxia associated subunit FA4L2)
- CTH (cystathionine gamma-lyase)
- CXCL1 (C-X-C motif chemokine ligand 1)
- CXCL2 (C-X-C motif chemokine ligand 2)
- CXCL3 (C-X-C motif chemokine ligand 3)
- CXCL5 (C-X-C motif chemokine ligand 5)
- CXCL8 (C-X-C motif chemokine ligand 8)
- CYLD (CYLD lysine 63 deubiquitinase)
- DDIT3 (DNA damage inducible transcript 3)
- DDIT4 (DNA damage inducible transcript 4)
- DNAJB1 (DnaJ heat shock protein family (Hsp40) member B1)
- DUSP1 (dual specificity phosphatase 1)
- DUSP5 (dual specificity phosphatase 5)
- EFNA1 (ephrin A1)
- EGR3 (early growth response 3)
- EIF5A (eukaryotic translation initiation factor 5A)
- ENPP1 (ectonucleotide pyrophosphatase/phosphodiesterase 1)
- EPHX1 (epoxide hydrolase 1)
- FADS1 (fatty acid desaturase 1)
- FMOD (fibromodulin)
- FOLR1 (folate receptor alpha)
- FOS (Fos proto-oncogene, AP-1 transcription factor subunit)
- FTH1 (ferritin heavy chain 1)
- FXYD6 (FXYD domain containing ion transport regulator 6)
- GLUL (glutamate-ammonia ligase)
- GPI (glucose-6-phosphate isomerase)
- H2BC8 (H2B clustered histone 8)
- HCAR3 (hydroxycarboxylic acid receptor 3)
- HILPDA (hypoxia inducible lipid droplet associated)
- HMOX1 (heme oxygenase 1)
- HSPA1A (heat shock protein family A (Hsp70) member 1A)
- HSPA6 (heat shock protein family A (Hsp70) member 6)
- ID1 (inhibitor of DNA binding 1)
- IER3 (immediate early response 3)
- IER5 (immediate early response 5)
- IFI27 (interferon alpha inducible protein 27)
- IL6 (interleukin 6)
- INHBA (inhibin subunit beta A)
- INSIG1 (insulin induced gene 1)
- ISG20 (interferon stimulated exonuclease gene 20)
- JUN (Jun proto-oncogene, AP-1 transcription factor subunit)
- KDM3A (lysine demethylase 3A)
- KLF5 (KLF transcription factor 5)
- KLHL24 (kelch like family member 24)
- KTN1 (kinectin 1)
- LRRC15 (leucine rich repeat containing 15)
- LTB (lymphotoxin beta)
- MFAP5 (microfibril associated protein 5)
- MMP1 (matrix metallopeptidase 1)
- MMP3 (matrix metallopeptidase 3)
- MMP9 (matrix metallopeptidase 9)
- NDNF (neuron derived neurotrophic factor)
- NDRG1 (N-myc downstream regulated 1)
- NEFL (neurofilament light chain)
- NEFM (neurofilament medium chain)
- NFKBIA (NFKB inhibitor alpha)
- OLFML2A (olfactomedin like 2A)
- P4HA1 (prolyl 4-hydroxylase subunit alpha 1)
- PFKFB3 (6-phosphofructo-2-kinase/fructose-2,6-biphosphatase 3)
- PLAU (plasminogen activator, urokinase)
- PLD3 (phospholipase D family member 3)
- PMAIP1 (phorbol-12-myristate-13-acetate-induced protein 1)
- PPP1R15A (protein phosphatase 1 regulatory subunit 15A)
- PRUNE2 (prune homolog 2 with BCH domain)
- RELB (RELB proto-oncogene, NF-kB subunit)
- RGS16 (regulator of G protein signaling 16)
- SAT1 (spermidine/spermine N1-acetyltransferase 1)
- SELE (selectin E)
- SELENBP1 (selenium binding protein 1)
- SERPING1 (serpin family G member 1)
- SERTAD2 (SERTA domain containing 2)
- SFN (stratifin)
- SOCS2 (suppressor of cytokine signaling 2)
- SOD2 (superoxide dismutase 2)
- SPINT2 (serine peptidase inhibitor, Kunitz type 2)
- SQSTM1 (sequestosome 1)
- STC1 (stanniocalcin 1)
- STC2 (stanniocalcin 2)
- TCEAL2 (transcription elongation factor A like 2)
- TNFAIP3 (TNF alpha induced protein 3)
- TNFAIP6 (TNF alpha induced protein 6)
- TNNT1 (troponin T1, slow skeletal type)
- TSPYL5 (TSPY like 5)
- VEGFA (vascular endothelial growth factor A)
- ZC3H12A (zinc finger CCCH-type containing 12A)
- ZNF331 (zinc finger protein 331)

Decreased expression (72):
ACP6 ALDH1A3 ANXA6 AP1S2 ARF4 ARHGDIB AURKA B3GNT1 CAMK2N1 CCNA2 CCNF CCR7 CD200 CD59 CD74 CDCA4 CENPA CHD7 COPS7A CRYBG1 DAG1 DBI DEFB1 DKK1 DNAAF2
EIF4E FABP5 FABP7 HES1 HLA-DPB1 HLA-DRA HOXA10 IGHM JADE2 KCTD12 LAMB1 LGALS1 LMO2 LYPLA1 MARCKSL1 MOK MREG MRPL15 MYH10 NAV3 NPC2 NRIP1 NUSAP1 OXTR PCGF2
PLAC8 PLAT PLK1 POLE2 PON2 PPARG PRSS23 RRS1 SERPINE2 SFRP1 SLIRP SORL1 SPARC SPINK1 SPRY2 SRPX TASOR TGFBR2 TLE1 TNC UPK1B VCAN
